Gene list: Daunorubicin-1.5 uM in DMSO-Rat-Primary rat hepatocytes-0.67d
Species: Rattus norvegicus
Database: Enrichr library DrugMatrix
Set type: genes differentially expressed in rat or human cells and tissues after a compound
Resource: https://ntp.niehs.nih.gov/drugmatrix/

Up-regulated or higher (300):
Odc1 Cdkn1a Rac1 Ddi2 Prdx1 Tceal9 Cxcl11 Ccng1 Golga7 Gsta3 Adprs Zfp638 Ca2 Nptn Nr0b2 Rpl12 Slpi Gclm Cxcl16 Tgoln2 Akr7a3 Cyp3a9 Fabp1 Zwint Camk2n1
Creg1 Wbp2 Atp6v1c1 Ctsl Rpl6 Usp14 Micos10 Emc3 Slc4a11 Alcam Apoa2 Rnf10 Rsad2 Gnb1 Apoa1 Cdh1 Cyp2c6 Eif2s1 Tnpo3 Psmb3 Ube2b Uqcrh Cox17 Srxn1 Dusp3
Usp3 Hmg20b Sert1 Gnptg Cyp2e1 Atosb Msmo1 Laptm4b Serpina3c Klf4 Dhrs1 Lyrm1 Fbxw11 Anapc2 Id2 Fgb Sertad2 Tollip Rnf114 Rps6 Rpl35a Atp6v0b Serping1 Tbpl1 Nit2
Gdf15 Acta2 Cycs Tmbim6 Rps3a Eml2 Clu Higd2a Irf1 Zfp598 Cyp3a23-3a1 Ldhd Lgals3 Spp2 Fst Abhd2 Hdac1 Glrx3 Ostf1 C9 Apoc1 Atp1b1 Ddx24 Prr13 Psme4
Tnfaip1 Sult1e1 Plk2 Sdc2 Rras2 Osbpl9 Ehd4 Cnih4 Nme1 Cxcl1 Bach1 Lamp2 Sertad1 Ddit4l Rtn4 Eef1b2 Lmbrd1 Gsta2 Map2k5 Bnip3l Gadd45a Azgp1 Eif5 Mpp1 Hrg
Gtf2b Fth1 Rps17 Irf7 Rps15 Stat3 Cdkn1c Cideb Itm2c Rab6a Srrm2 Ndufb7 Tnfrsf12a Cops9 Carhsp1 Ttc1 Tmem205 Wsb2 Hnrnpk Grpel1 S100a10 Orm1 Psmc2 Rmi1 Rpl29
Nfe2l2 Cxcl2 Jup Spsb1 Ccl2 Phlda1 Grn Akr1b15 Plaat3 Mgat4b Cdc50a Phlda3 Mgst1 Rps8 Mtdh Glul Gc Zfp36l1 Scp2 Id3 Serpina3n Tsc22d2 Enpp3 Gclc Bzw1
Ei24 Glmp Eif3g Adi1 Ube2g2 Hal Atp2b1 Dgat2 Fam162a Ctsf Bmp2 Lamtor1 Pbld1 Ppp1r36 Tubb4b Kdm5b Myadm Sod1 Utp3 Jkamp Atp6v1a Khk Hprt1 Pgap6 Tes
Smad5 Ephx1 Sdcbp Slc31a2 Sox4 Mrps18b Wdr45 Mst1 Anapc15 Rheb Cyp3a18 Cdipt Btg2 Mlec Vtn Ang Perp Use1 Samd9 Prph Trex1 Ppdpf Eif4a1 Pmp22 Btbd10
Pgrmc1 Cib2 Ppp2cb Gda Cdc42 Gpnmb Nr1h3 Slc17a5 Slc22a18 Rpl23 Mxd4 Bsg Spns1 Serpinb9 Serf2 HIST1H4B Agt Degs1 Lipc Cib1 Epcam Zeb1 Mrpl32 Kmt2b Capg
Ubqln1 Kmt5a Rpl32 Rraga Isyna1 Kansl2 Atp6v1f Wfdc2 Ybx1 Klf6 Clp1 Pts Sod2 Ndel1 Pmvk Cxcl9 Npc2 Smpd1 Anp32a Cp Ube2z Ypel3 Rab11fip5 Sdf2l1 Fetub
Avpr1a Arl6ip5 Slc7a9 Dnajc3 Rnasek Sumo3 Mpnd Akr1a1 Serpina3m Nit1 Tprg1l Plat Rps11 Araf Znrf1 Dio3 Nsa2 Ndufa3 Tspan31 Calm2 Ccn2 Mat2b Brd2 Cnn2 Ccdc86

Down-regulated or lower (300):
Mrpl16, Lhpp, Bri3, Selenoh, Dus1l, Pigr, Nipsnap3a, Snx3, Nqo1, Nrep, Comt, Selenof, Rnf130, Tmed10, Ptgr1, Egln1, Wdr36, Cisd1, Creld1, Ugp2, Kgd4, Gars1, Exosc5, Ddx39a, Mif,
Mrto4, Ncln, Mrpl28, Eif2b4, Cops4, LOC100125365, Tm4sf4, RGD1564906, Tmem256, Mrpl9, Rnf5, Alb, Slc22a1, Sars1, Cd1d1, Atp5f1c, Gstm1, G0s2, Atp5pb, Stbd1, Crem, Hadh, Hao2, Babam2, Echs1,
Sparc, Rnf128, Atp5po, Hmgn1, Tacr1, Esd, Dynll1, Rnf7, Hp, Trappc13, Fabp7, Pyroxd2, Rbpms2, Lsm5, Hspa5, Lage3, Pah, Hnrnpf, Tln1, Cnp, Uba2, Tgm2, Echdc2, Nsun2, Smox,
Mrpl41, Ca3, Rpl39, RGD1561181, Rpsa, Gdi2, Cth, Adm, Guk1, Ttn, Asns, Rps19, Cox7a2l, Gtf2h5, Ldha, Mrfap1, C13h1orf115, Ppfibp1, Acadl, Nudt16l1, Tmem14c, C1qbp, Hspe1, Sec11a, Rab17,
Acaa2, Rbbp7, Ppa1, Mtmr6, Coa5, Fkbp11, Glod5, Ccdc47, Ahcy, Havcr1, Bud31, RGD1565157, Col4a1, Ttc13, Atp5mc3, Hikeshi, Sorbs2, Nlgn2, Psmd5, Selenow, Mpc1, Mrps35, Fbl, Akr1c14, Gmppa,
Ndufa5, Tns1, Emc10, Dstn, Hibadh, Rps20, Dnase2b, Nob1, Tsen34, Dlat, Sypl1, Tmed9, Ldhal1, Chkb, Sdhb, Psat1, Fam91a1, Ubl3, Rps10, Sf3b2, Actr10, Tpt1, Copg1, Ctbp1, Psma6,
Hmox1, Slc2a2, Aasdhppt, Btf3, Acta1, HIAT1, Rbp1, Wdr83os, Shmt2, Gabarap, Vdac2, Dnlz, Pitpnb, Scamp4, Tspan3, S100a16, Tagln2, F10, Tardbp, Alkbh3, St3gal6, Vps9d1, Tmed2, Erlin1, Cyp2c22,
Mrps33, Abcb11, Txndc15, Vdac3, G3bp2, Tomm22, Banf1, Lars1, Casp4, Aldh3a2, Gbe1, Timm13, Pdcd6ip, Atp5mc2, Plin3, Cacybp, Tmem97, Popdc2, Tmem147, Cdo1, Skap2, Papss2, Pgam1, Mthfd2, Haao,
Psme1, Ebpl, Rbis, Urod, Puf60, Churc1, Tram1, Nnt, Mrpl17, Chchd3, Sec22b, Sigmar1, Selenbp1, Mogs, P4hb, Rbm10, Cuta, Cyp26b1, Ankrd13c, Bkgd, Rpl10a, Pabir1, Abcb6, Tmem38b, Vmp1,
Lcn2, Cdv3l1, Dsp, Fnbp4, Exosc4, Dnaja2, Slc4a4, Itih3, UGT1A6, Adtrp, Sh3bgr, Gpm6a, Timcc, Itpa, Hsd3b7, Gstp1, Rab5if, Ola1, Ndufb5, Snrpel1, Hadhb, Usp5, Slc40a1, Myh9, Ints14,
Gldc, Eif4ebp1, Pgk1, Gstt3, Rnh1, Npepl1, Tcp1, Rsl1d1, Atp5mc1, Cavin3, Fads1, Nxt1, Hsd17b6, Hmga2, Rexo2, Snw1, Tagln, Nme3, Timm23, Pfdn5, Insig2, Mrpl15, Hnrnpa1, Psmb7, Plbd2,
Rack1, Pfdn1, Ninj1, Nt5e, Zfc3h1, Serp1, Psma4, Pecr, Ssr2, Sc5d, Fkbp1a, Pdcd2, Tent2, Yipf1, Arf4, Samm50, Hmgn3, Tpd52l2, Ptpn11, Dnpep, Slc3a2, Mvk, Camk1, Ndufb11, Pon2
